Organism: Mus musculus
Source: Enrichr library HDSigDB Mouse 2021
Set type: gene signatures collected for Huntington's disease research
Resource: https://www.hdinhd.org/

Genes (293):
Aak1, Acin1, Aco2, Actb, Actc1, Actg1, Adcy9, Add3, Agap3, Akap5, Akap9, Alb, Aldoa, Aldob, Aldoc, Ampd2, Ank1, Anxa5, Ap1m1, Ap1m2, Apba2, Apbb1ip, Apex1, Arcn1, Arglu1,
Arhgap21, Arhgap23, Arhgap44, Arvcf, Atp1a1, Atp1a2, Atp1a3, Atp1b1, Atp4a, Atp5pb, Atp6v0d1, Atp6v1a, Atp6v1b2, Atrx, Basp1, Bcas1, Begain, Btbd8, C1qb, Camk2d, Camsap3, Cap1, Capza2, Ccdc88a, Cct2,
Cct4, Cct6a, Cct6b, Cdc42, Cdk5r2, Cep170, Cfl1, Chd5, Chd8, Cherp, Chmp6, Cit, Ckb, Ckm, Ckmt2, Cntn1, Col5a2, Coro1a, Coxfa4, Ctnna2, Cyfip2, Dab2ip, Dact3, Dctn1, Dek,
Des, Dip2a, Dip2c, Dlg3, Dnajc2, Dock9, Drg1, Eef1d, Eef2, Eif4g1, Eif5a, Eif5a2, Eif6, Eno1b, Eno3, Epb41l2, Eps15l1, Exoc1, F2, Fgf13, Flot1, Flot2, Fmr1, Fn1, Fnbp1,
Frg1, Gabrb2, Gabrg2, Gls, Glud1, Glul, Gnb1, Gnb2, Gnb3, Got2, Gpd1, Gpd1l, Gpd2, Gprin3, Gripap1, Hcn1, Hcn2, Hmga1, Hmgn2, Hnrnpd, Hnrnph1, Hnrnpk, Hnrnpl, Hnrnpu, Hp1bp3,
Hsd17b4, Hspa5, Hspa8, Hspa9, Hspd1, Ighg1, Ildr2, Ina, Insrr, Irs2, Jakmip2, Kcnab2, Kcnj3, Kif17, Kif1a, Kif1b, Kif1c, Kif3a, Krt16, Krt24, Krt25, Krt27, Krt28, Krt32, Krt36,
Krt40, Krt72, Krt8, Ktn1, Lama2, Ldha, Ldhb, Ldhc, Lrrc7, Lsg1, Map2k4, Marcks, Marcksl1, Mark3, Mark4, Mctp1, Mdh1, Mif, Mpp1, Mras, Mrpl43, Msn, Mtcl1, Mtus2, Mybbp1a,
Myo18a, Ncor2, Nemf, Nid1, Nipbl, Nme1, Nme2, Nono, Nop2, Npm1, Numa1, Opa1, Pabpc1, Pabpc1l, Pabpc5, Pbp2, Pbrm1, Pcdh1, Pde8b, Pdha1, Pdha2, Pfkm, Pgk1, Pgk2, Phf3,
Phldb1, Pitpnm1, Pkm, Plaa, Plin5, Ppip5k2, Prdx1, Prdx3, Prdx5, Prdx6, Prpf3, Psip1, Psmc1, Pten, Ptpn11, Rab12, Rab23, Rac1, Raly, Raph1, Rasal2, Rasgrf2, Rbmxl1, Rcc2, Rpl12,
Rpl17, Rpl23a, Rpl26, Rpl27, Rpl35rt, Rpl36a, Rpl36al, Rpl5, Rps14, Rps15, Rps18, Rps20, Rps3, Rps5, Rps8, Rpsa, Rrbp1, Sccpdh, Sdha, Sec23a, Septin2, Sfpq, Shisa6, Sipa1l3, Slc25a22,
Slc25a3, Smarca2, Smarcc2, Snap25, Snca, Snrpd2, Snta1, Sod1, Sorbs1, Sptb, Srgap2, Srp72, Srsf2, Srsf6, Srsf7, Ssrp1, Stt3a, Synpo, Syp, Tanc1, Thy1, Tjp1, Tln2, Tlr8, Tnr,
Tomm5, Tpi1, Trip12, Tubb4a, U2af2, Ubr4, Ulk1, Usp9x, Usp9y, Vdac3, Vim, Vps26b, Vwf, Wdr7, Ywhab, Ywhag, Ywhaq, Ywhaz

Set: Up-regulated Insoluble Proteins In Cerebral Cortex Of 12 Wk R6/2 Mice PXD004973
